Gene set: CPC019 HEPG2 6H-BRD-K90417362-10.0
Species: Homo sapiens
Database: Enrichr library LINCS L1000 Chem Pert
Set type: genes differentially expressed after treatment with a drug or compound
Resource: https://clue.io/

Up-regulated or higher (68):
KDM4C MVB12B PGM5 COPZ1 MPP3 ADGRG1 CD52 TMEM165 CAD ACAA2 DUSP14 B4GALT4 H2BC8 DNAH3 PPFIBP2 KDM5B HBB ANGEL2 XBP1 HAX1 DYRK1B DHX38 HTR5A POU3F2 TNK2
PLPBP CCND1 KAZN IGF1R SULT1E1 CSNK1A1 ADRA1A COX7A2 PXMP2 COCH ST8SIA3 CEBPD SNHG20 DTNA RNF34 TCP10L HAVCR1 ARID4B DIMT1 PATJ INVS EAPP KDM4A ZNF132 NRP1
CLOCK NAP1L1 KHDC4 HNRNPA3 TFDP2 KNL1 PTPN21 JAK3 PPIA PRR5 TM4SF1 IPO9 IL16 INE1 TCF20 ADAT1 UBR7 LILRB3

Down-regulated or lower (50):
- VCAN (versican)
- GHITM (growth hormone inducible transmembrane protein)
- EIF4B (eukaryotic translation initiation factor 4B)
- DNTTIP2 (deoxynucleotidyltransferase terminal interacting protein 2)
- KDR (kinase insert domain receptor)
- CASP2 (caspase 2)
- IGFBP1 (insulin like growth factor binding protein 1)
- HLA-DRA (major histocompatibility complex, class II, DR alpha)
- FLT1 (fms related receptor tyrosine kinase 1)
- DNAH17 (dynein axonemal heavy chain 17)
- AAK1 (AP2 associated kinase 1)
- IPO13 (importin 13)
- ANKRD12 (ankyrin repeat domain 12)
- CCHCR1 (coiled-coil alpha-helical rod protein 1)
- ATP2B2 (ATPase plasma membrane Ca2+ transporting 2)
- EVA1B (eva-1 homolog B)
- HADHB (hydroxyacyl-CoA dehydrogenase trifunctional multienzyme complex subunit beta)
- CDADC1 (cytidine and dCMP deaminase domain containing 1)
- EP300 (EP300 lysine acetyltransferase)
- ARID1A (AT-rich interaction domain 1A)
- PDIA6 (protein disulfide isomerase family A member 6)
- ANXA7 (annexin A7)
- AKT3 (AKT serine/threonine kinase 3)
- HDLBP (high density lipoprotein binding protein)
- ABCA5 (ATP binding cassette subfamily A member 5)
- DHRS2 (dehydrogenase/reductase 2)
- CBFA2T2 (CBFA2/RUNX1 partner transcriptional co-repressor 2)
- WNT6 (Wnt family member 6)
- CHD7 (chromodomain helicase DNA binding protein 7)
- PRDX6 (peroxiredoxin 6)
- OGFOD2 (2-oxoglutarate and iron dependent oxygenase domain containing 2)
- NALF2 (NALCN channel auxiliary factor 2)
- AMPD2 (adenosine monophosphate deaminase 2)
- CLN3 (CLN3 lysosomal/endosomal transmembrane protein, battenin)
- PRB1 (proline rich protein BstNI subfamily 1)
- BCAN (brevican)
- EXO5 (exonuclease 5)
- CLSTN1 (calsyntenin 1)
- HSD17B12 (hydroxysteroid 17-beta dehydrogenase 12)
- ILK (integrin linked kinase)
- ATG3 (autophagy related 3)
- BCL2L1 (BCL2 like 1)
- DAXX (death domain associated protein)
- CD81 (CD81 molecule)
- FAM120A (family with sequence similarity 120 member A)
- NOP14-AS1 (NOP14 antisense RNA 1)
- CACNA1I (calcium voltage-gated channel subunit alpha1 I)
- CASKIN2 (CASK interacting protein 2)
- CIB2 (calcium and integrin binding family member 2)
- OXA1L (OXA1L mitochondrial inner membrane insertase)
